# BRD-K99962919

Organism: Homo sapiens
Source: Harmonizome dataset LINCS L1000 CMAP Chemical Perturbation Consensus Signatures
Set type: small molecule perturbation
Association: gene-small molecule associations by differential expression of gene following small molecule perturbation
Measurement: gene expression by L1000 assay

Increased expression (237):
HACD3, DMD, CDK6, TNIK, ATF7, PTPN1, EEA1, SNTB1, TMEM209, CHM, HTR1F, ITGA1, CTTN, ASH1L, MDM4, EXOSC5, UGT2B28, HTR1E, BCAT1, ETV6, GTF2F2, GNA14, SOS1, MYO1B, DELE1,
EXOC5, RPL12, PREX2, AGPAT5, SPIN1, VDAC1, MYF5, ATG7, ETS2, TAS2R4, CDC42SE1, KCNA3, TUBGCP4, MTAP, EDEM3, NXPE3, MRPL3, PAFAH1B2, MAP3K2, GART, PLEK2, IARS1, PTER, USP34, CRYGD,
CCND2, LILRB4, GLUD2, MYOG, MCPH1, TMEM212, TNFSF15, RFX7, HSF2BP, MLLT10, TM9SF4, TAAR3P, DCAKD, HEATR1, AP1S1, RPRD1A, GRPEL1, CD47, PARVA, FEV, ACSM1, ALDH3B2, RPS6KB1, DOCK5, PDPR,
PSG7, STRN, CD101, AGPS, ZBTB44, GNL3L, RC3H2, METTL16, VPS53, PTCD2, TGIF2, ART4, EFR3A, GLTP, MRPL57, LRRC37A4P, CLIP1, SLC2A9, NTM, CHST2, NEUROD6, MAP3K20, NRCAM, HLCS, LCP2,
FKTN, RPL4, COA4, KMT5A, RARB, NARS2, PSMG1, RPL35, CBL, HES2, LMAN1, AMZ2, RFTN1, RAB14, ABCB1, TMOD3, STT3A, WSCD2, ZNF22, MAPK8, SUGCT, TFB1M, SLC7A2, ATG16L1, IRAK3,
OAS2, OR7C2, NHP2, XPOT, TAF1, CYP11B1, RNF19A, CLEC1A, ITGA2, SAMHD1, ZXDB, MCM3AP-AS1, DLAT, SLC66A1, VASP, PRMT2, CHRNB3, STAC, KPNA4, PRNP, CDKN2AIP, SLC35E1, CCZ1B, WDR91, POLR1F,
PIGP, UBA6, SCRN3, IFI44L, DCAF13, OXTR, ZNF557, SNAPC3, SLC18A1, IL36G, NCOA2, DHRS12, NMD3, NAA15, RIMS2, MOCS3, CNOT7, CDC14A, WNT2B, RBKS, ZNF277, STX17, EIF2S3, PKD1L1-AS1, TBX4,
HRH2, ITPR2, PPP1R12B, FXN, LAMA2, RGS17, MGAT4B, NBN, SRSF1, NEAT1, SLC39A9, NIPBL, FRY, CANX, TBC1D8B, ADAM19, ARHGEF10, GADD45GIP1, RGS1, DCAF17, RBBP9, STK17B, TMLHE, ARMCX4, DLG1,
RDX, ZKSCAN8, AZIN1, ZNF750, METTL5, ENTR1, LSM12, SET, ADAMTSL3, RPL38, TSR1, HIPK3, ALDH1B1, CYP2R1, SENP7, CASP2, STK4, TSHZ2, SP4, HUNK, RPL7, AQP4, TOMM20, OSBPL3, NDUFA7,
CSNK1A1, NDUFAF5, FAM216A, DOCK2, ADAM10, NOP16, ANXA2P2, SLC6A6, UBR5, MYO16, TNFSF8, TBC1D9B

Decreased expression (160):
H2BC21, RAE1, UBE2L6, TOMM70, PANK2, KIFBP, TENT4A, ACACB, OS9, RXRB, YJU2B, H1-2, PRAME, H2AC6, MT1M, UBE2C, COL2A1, CUL4B, BAZ1B, GOLM1, IRF2, SYNRG, SLC6A2, CLSTN1, GTPBP1,
DCTN2, TMSB15A, UBN1, KIF22, LUC7L, NFYC, LCMT1, BTN3A3, P4HA1, GPATCH1, TERF2IP, SLC25A44, TMCO1, KIF11, KLF10, PMP22, TKTL1, BANP, NUP50, ST13, CASP3, MUL1, SMPDL3B, BTN3A1, CYTH1,
S100A13, PFKFB3, ING2, TRMT5, LGMN, SPAG5, PER2, CD2, DHX29, CTDSP2, UFSP2, ANKMY2, EIF4A3, TUBB2B, USP1, OAZ2, CD2BP2, TMEM97, HGD, POLR2A, STK38, CIB2, BEX1, SLC35A1, NENF,
ASH2L, ZNF212, SNED1, CKAP4, NBL1, GSDMB, NCAPH, FAM111A, KLHL25, ZNF266, FGD1, EFNB3, RETREG3, MGRN1, NOP56, YY1AP1, STX12, CRAT, CLASRP, CENPE, ZNF764, PPP2R1B, STARD3, GGNBP2, HOXD11,
GCC2, DNTTIP2, RNF41, RFWD3, BCORL1, MBNL1, GOLGB1, CTSL, GALR2, PGLYRP1, MINK1, ERCC5, OFD1, FBLN1, PLOD2, TCN1, FURIN, MAD2L1BP, MNS1, CIDEA, CDCA8, TUBA3D, BTN2A1, USP11, RAMP2,
LBH, ZFP36L2, KLHL22, ADGRG3, CTCF, TNKS2, ZNF671, DNAJC1, ABHD4, SMPD1, AP3M2, PPP1R8, MARK3, PPP1R2, THRA, GYG2, SRSF5, BRD8, SI, TOB2, ZNF165, SNX6, ARMCX6, FGFR1, PRG4,
CHERP, EPHX1, CLCN3, ANGPTL4, FNBP1L, SLC67A2, TACC3, B4GALT4, ZBED5, MC3R
